# CATSPER3

Organism: Homo sapiens
Source: Enrichr library LINCS L1000 CRISPR KO Consensus Sigs
Set type: genes differentially expressed after knockdown, knockout, mutation or overexpression of the named gene
Resource: https://maayanlab.cloud/sigcom-lincs/#/Download

Up-regulated or higher (249):
SPINK5, PCOLCE, NETO2, KRT6B, MTUS1, ID3, HSPB8, LYPD3, CXCL14, TRIM29, BST2, C1QA, TLE4, S100A9, MX1, CTSC, KRT13, COL6A3, LHFPL6, GPM6B, MID1, C1QB, MAGEA6, C1S, CXCL8,
OASL, PLAT, PPARG, PNMA2, HOPX, BBOX1, KRT17, AKAP12, KRT16, TMEM45A, CEACAM1, PIP, TRAF3IP2, TRIP6, KCNJ2, DDR2, CLEC2B, LAMB1, HEY1, PLVAP, TRIB2, LAMA4, PLS3, CX3CL1, TPBG,
HSPA1A, TFAP2C, SLC39A8, RCBTB2, IGSF3, KRT15, EFNA5, S100A7, CXCL1, TNIK, FBN2, SPRY4, KRT14, ABCG2, COLEC12, IFITM3, PLK2, HOXB7, IVL, LIMA1, LGALS3BP, ZFHX4, SELE, ANK2, RND3,
PCDH9, STAB1, PMP22, TSPAN3, MCAM, PCOLCE2, GATM, CA2, ID4, PLXDC1, TYMS, SPRY2, EFEMP1, SLAMF1, KRT1, NEFM, IGFBP4, AQP3, AUTS2, SASH1, IL2RG, DSG3, MALL, PDZK1IP1, CSRP2,
ADGRL2, TNC, DSC3, SHOX2, CCN1, RCAN1, CD248, FMO1, CDH5, CD69, IFI27, PRAME, HSPA2, NID1, DSG1, CRCT1, GABRE, COL3A1, AKR1B10, HMGCS1, KLK10, SPRR1B, SFRP1, SERPINB4, SSBP2,
TENM3, EPB41L3, ZNF750, FGFBP1, CCN2, RNF167, DUSP1, SYNM, SMAD3, EGR1, TBC1D4, MEIS2, RGS5, PEG10, SUPV3L1, GSTA4, SYNPO, EDNRB, LOXL2, SPRY1, HS2ST1, FLT1, VWF, CD74, IFI44L,
ZEB1, JAM3, ABCC3, HLA-DRB1, GCNT3, SLC16A1, COCH, TUBB2A, CD40, CRABP2, ARHGDIB, PI3, MIA, CASP7, TCN1, DLD, NES, KRT5, MATN2, DLK1, RELB, RBPMS, RHOBTB3, PTX3, GBP2,
DHRS11, DENND5A, COG7, SPTLC2, P3H2, HSPB1, RGS1, DUSP5, LAMC1, SERPINB5, GBP1, CHST11, CA12, KAZN, LY6D, GPRC5A, MEOX2, GOLGA8H, CNN3, JMJD6, RHCG, GJA1, KRT6A, MAGEA3, HSPA9,
CLCA2, CDH19, AIM2, HSP90AA1, FSTL1, SFN, IL36G, PTPRZ1, CALML3, SULT1C2, ROBO1, SCGB2A2, SERPINB2, NAV2, PGF, CD320, SERPINB3, CRYAB, SDC3, FCGBP, SRGN, IFIT3, IFITM2, TGM1, JCHAIN,
KLF9, IGLL1, IFI44, RFTN1, S100A2, PDGFD, YBX3, EDN3, OLFML2A, DST, TUBB2B, KANK2, SERPINH1, PNISR, SPRED2, RTN2, POU2AF1, FABP4, SPRR2B, SCG2, FABP5, STAP1, CTSG, SPRR1A

Down-regulated or lower (247):
ABCC4, ABHD10, ABHD2, ACYP2, ADAM28, ADAP1, ADO, AGT, AHSG, AKAP7, AKR1C1, AKR1C2, AKR1C3, ALDH2, ANKRD46, ANKRD49, ANXA4, APLP2, APOA1, APOA2, APOB, AQP9, ASCL1, ASGR1, ASGR2,
ASPN, ASRGL1, BIK, BTG2, C4BPA, C6, CALM3, CBFA2T3, CCK, CCR2, CD1C, CD1E, CD302, CD9, CD99, CDCP1, CDS1, CEP57, CES1, CHN2, CLEC7A, CLGN, COL10A1, COL11A1, COMMD8,
COMP, COQ8A, COXFA4, CPB2, CPVL, CRIP2, CRYM, CST3, CTSO, CUX2, CYBA, DCXR, DHCR24, DHRS7B, DNAJC6, DPT, DPYSL3, DSE, EEF1A2, EEF1E1, EIF1AY, ENC1, ENPP1, EPCAM, EPHA4,
ERBB4, ESR1, ESRP1, EXOSC4, F5, FECH, FGL2, FIS1, FKBP14, FKBP1B, FRY, FXYD6, G3BP2, GADD45G, GALNT3, GCA, GCHFR, GGH, GLOD4, GLUL, GPX1, GRHL2, GSTM3, GSTO1, HAL,
HEBP2, HERPUD1, HP, HS3ST1, HS3ST2, HSD11B1, IDH2, IL1R1, INSIG1, ITGAE, KCNS3, KDM5D, KIAA0513, KRCC1, KRT19, LBP, LEFTY1, LGALS3, LGR5, LPXN, LRRC15, LST1, LTBP1, LYN, MAD2L1,
MANSC1, MAP7, MARCO, MICAL2, MNAT1, MPO, MS4A6A, MSLN, MSMB, MT1F, MYBL1, MYCL, NAGK, NAXD, NCAPD3, NDP, NDUFB7, NFE2, NIF3L1, NME5, NPTXR, NPY1R, NRGN, NT5E, NTM,
NUAK1, ORM1, PAGE4, PAH, PCP4, PDGFC, PDLIM3, PDP1, PFDN5, PHACTR2, PHF20, PID1, PLAAT1, PLN, PLPPR1, POP7, PPP1CB, PPP3CA, PPP3CB, PRKCB, RAMP1, RAP1GAP2, RBP1, RBP4, RBX1,
RDH11, RGS10, RMI1, RPA3, RPRD1A, RPS4Y1, RSL24D1, SCAND1, SDS, SELENOW, SERINC5, SERPINA1, SERPINA3, SERPINF1, SFRP4, SFTPA2, SH3GL3, SH3YL1, SHROOM2, SHTN1, SIM2, SLC15A2, SLC17A7, SLC19A2, SLC1A1,
SLC20A1, SLC26A2, SLC27A5, SLC30A1, SLC35A3, SLC38A2, SLC44A4, SNAP25, SORD, SORL1, SOX17, SPINK1, SPON1, SPTSSA, ST14, ST18, ST6GAL1, STARD7, STEAP1, STEAP3, STX7, SULF1, SV2B, SYN1, TCEAL1,
TFF3, THYN1, TIMM8B, TM6SF1, TMBIM1, TMEM14B, TMEM158, TMEM70, TMSB15A, TMT1A, TNNC1, TNNT1, TOB1, TSPYL5, TTR, TXNDC9, UNC50, VCAN, WDR7, WFDC2, ZBTB18, ZNF124
